Organism: Homo sapiens
Source: Harmonizome dataset Carcinogenome Chemical Perturbation Carcinogenicity Signatures
Set type: small molecule perturbation
Association: gene-small molecule perturbation associations by differential expression of gene following small molecule perturbation
Measurement: gene expression by L1000 assay

Increased expression (60):
ABCC5, ABHD4, CDPF1, PPARG, UBQLN2, P4HTM, STIMATE, CCNF, CXCL2, HERC6, TIMM17B, E2F2, FZD7, RAB21, SFTPB, TREM1, HLA-DMA, HLA-DRA, POLR2K, PLSCR1, SMARCD2, GPATCH8, CEMIP2, PACSIN3, SNX7,
PRR15L, ANO10, RFNG, TIAM1, NUDT9, EVL, CYCS, POLG2, FAM222B, NOSIP, ZNF589, MEST, SS18L2, SMIM40, ARID3A, MEAF6, PIH1D1, GRWD1, SIRT3, CHCHD7, WIPF2, MRPL17, MLF1, CDK19, MYL7,
JADE2, LPCAT3, KRT76, RAP1A, SMCO4, CD81, HMOX1, NEIL1, GAPDHS, CCDC30

Decreased expression (35):
- LDHD (lactate dehydrogenase D)
- TM9SF3 (transmembrane 9 superfamily member 3)
- UGDH (UDP-glucose 6-dehydrogenase)
- CD320 (CD320 molecule)
- ZW10 (zw10 kinetochore protein)
- RNF167 (ring finger protein 167)
- PPP2R5E (protein phosphatase 2 regulatory subunit B'epsilon)
- PLK1 (polo like kinase 1)
- ZNF586 (zinc finger protein 586)
- OXA1L (OXA1L mitochondrial inner membrane insertase)
- DNAJA3 (DnaJ heat shock protein family (Hsp40) member A3)
- FGFR4 (fibroblast growth factor receptor 4)
- MAPK13 (mitogen-activated protein kinase 13)
- HEATR1 (HEAT repeat containing 1)
- TIMELESS (timeless circadian regulator)
- ERC2 (ELKS/RAB6-interacting/CAST family member 2)
- KIF14 (kinesin family member 14)
- CD58 (CD58 molecule)
- FOS (Fos proto-oncogene, AP-1 transcription factor subunit)
- DPY19L4 (dpy-19 like 4)
- MAP2K5 (mitogen-activated protein kinase kinase 5)
- PPWD1 (peptidylprolyl isomerase domain and WD repeat containing 1)
- KDELR1 (KDEL endoplasmic reticulum protein retention receptor 1)
- SMC3 (structural maintenance of chromosomes 3)
- WDR3 (WD repeat domain 3)
- EDEM1 (ER degradation enhancing alpha-mannosidase like protein 1)
- NRCAM (neuronal cell adhesion molecule)
- PRPF4 (pre-mRNA splicing tri-snRNP complex factor PRPF4)
- LSM5 (LSM5 homolog, U6 small nuclear RNA and mRNA degradation associated)
- HMG20B (high mobility group 20B)
- UTP14A (UTP14A small subunit processome component)
- TENT4A (terminal nucleotidyltransferase 4A)
- SH2D2A (SH2 domain containing 2A)
- ST13 (ST13 Hsp70 interacting protein)
- RARRES2 (retinoic acid receptor responder 2)

Gene list: CRCGN010_HEPG2_24H:I21
ciprofibrate 5.34 um perturbation at 24 h in HEPG2 (Carcinogenome)
